GSE244072_10_v_3_tfeb_mouse
Mus musculus (genes given as human orthologs), Harmonizome dataset RummaGEO Gene Perturbation Signatures

ksp cre tsc2 ko kidney vehicle treated replicate mixed control vs ksp cre tsc2+tfeb dko rapamycin treated replicate kidney mixed 1mg/kg/3 times per week (RummaGEO, )

Study: GSE244072
Link: https://rummageo.com/term-search?q=GSE244072
Set type: gene perturbation
Association: gene-gene perturbation associations by differential expression of genes across RNA-seq samples from NCBI GEO
Measurement: gene expression by RNA-seq

Increased expression (655):
DCST1, MISO1, EHHADH, APP, MAP3K15, GPR179, NPR2, VILL, TREH, SLC3A1, ACOT12, FAH, SNRPN, TGFBRAP1, CTH, NDRG3, TUNAR, NDUFA9, ATP2B2, TPRKB, DALRD3, SLC22A17, BTBD2, SNX7, ZDHHC9,
CBR1, AKR7A2, SLC22A8, C1RL, SCRN3, PDLIM5, NMRK1, ITGB8, BAIAP2L1, RDH5, MTTP, CENPX, TPK1, SLC16A2, MTCL1, TPMT, SUOX, UNC119B, ACAD9, CHST3, SEMA3E, FLAD1, ZBTB24, MYLK3, ALDH9A1,
TRIM7, RDH16, SLC67A2, JRK, PRKRA, SVIP, MINPP1, GCLM, TMEM276, MISP, GABPA, ST8SIA1, DQX1, NUDT12, CFB, CYSTM1, PTH1R, HEBP1, C3orf80, CHAC2, KCNK1, LDHD, PPA2, OSBPL3, ATP13A4,
ITFG1, SLC12A3, ECHDC3, NAP1L5, PNPO, FXYD4, ACY3, NIT1, GCNT1, MATN4, CYB5A, ENPP3, SLC15A2, DHRS1, IQSEC2, PRLR, GSTK1, XPNPEP3, HSD17B8, USP53, CMTM5, EZH1, BCL11B, ERICH6B, ACAT1,
MTO1, DCUN1D1, TMEM33, ACSM5, TOP1MT, DIPK1C, NUMA1, CLIC5, AADAT, SMAD3, HNMT, B4GAT1, FMO4, OMA1, DPY19L4, AQP3, COX16, RMDN3, WDR93, NAP1L1, EMX1, NOTUM, PECR, KIAA1191, CCND3,
TTC7B, ECHDC2, SLC33A1, PALS1, DIPK2A, DBT, ENPEP, DHDDS, RCL1, AHCYL2, MCCC2, DYNC2H1, ANGPTL3, TMEM120A, APBB2, ABCB6, ABCD3, SLC17A3, SEPSECS, BDH1, CERS6, GSTZ1, PAPSS2, GGT6, ACY1,
CLCN3, VAV2, LONP2, PHLPP1, MAN1A1, GLB1L2, MMUT, SLC26A1, DRAM2, CMBL, DMTF1, HDHD5, ADHFE1, NECTIN3, GPHN, SOD3, SOX5, TCIM, PAQR5, CALML4, MACROD2, MGAT4A, ASAH2, STEAP3, ODAD4,
PDF, GLB1L, PIERCE2, EGF, PEX11G, TMEM70, SUDS3, SERPINF2, OXSM, GAMT, KYAT3, RAB11FIP1, GIMAP8, ACE, FITM1, PLSCR2, THNSL2, GALNT18, XYLB, GPM6A, CALB1, TVP23B, NBR1, GPX1, FHL1,
LRRK2, ERP44, ODF2L, PIK3CB, RPS6KA5, ESRP2, C5orf63, PREPL, MOGAT2, GGT1, FRS3, GALNT11, SAP18, ACAD11, LRAT, NPHS1, FPGS, LRRC61, GYS2, ZBTB20, ALDH2, PRXL2A, MLXIPL, SLC13A3, IAH1,
ARSK, SQOR, SLC52A3, ASPDH, MGAT3, CHMP5, HAX1, RETSAT, A1CF, CYP19A1, GCHFR, USF3, FGFR3, ATP11A, PROX1, SLC22A7, ESAM, ADD3, SNAP47, FH, RABGGTA, GLTPD2, CDHR2, ATF6, TCF7L2,
ACE2, MPST, ATL2, DDAH1, NUB1, ALDH8A1, STARD10, HMCN2, CWH43, RMDN1, HARBI1, UGT3A1, LAMTOR5, RPL27A, WASF3, PITPNC1, GPC5, PNMA8B, CD164, AP5M1, GTPBP1, DENND5B, S100G, DCAF11, KMO,
TYSND1, MYOM2, RFK, PROC, AASS, WWP1, AGXT2, PODXL, INSRR, LMF1, CHCHD3, ANKRD65, ABCA5, TMEM38B, SLC6A4, D2HGDH, TET2, ANK2, GCAT, GRB7, ADTRP, ARHGAP18, APOM, GTF2I, ARHGAP10,
THEM6, RFNG, HSD17B4, LMBRD2, TMT1B, GCDH, TM9SF3, HACD2, ABHD3, PLEKHG3, TLN2, SCEL, ETNK1, EVA1C, TBC1D16, HYKK, SLC2A12, PCCB, NHERF2, WDR11, AFM, TMEM278, ABHD14B, RIMKLB, FAM43A,
PDZK1, SLC25A17, MED14, POLI, AUH, TMEM135, CYB5D2, CISD3, NCEH1, SFXN5, ESPNL, EIF2S3, FADS3, GANC, NR2E3, YY1, SMIM10L1, ACADM, NR2F2, L2HGDH, ACOT7, AHCY, SLC6A20, MIMS1, VWCE,
CCDC170, TTLL10, AFMID, COQ2, RAB6B, HMOX2, ENPP1, PIGG, MIOX, VNN1, DNAJA3, CGREF1, GANAB, AMIGO1, PEX6, ALDH5A1, JARID2, TCEA3, VARS2, CHPT1, MIP, GID4, NUTF2, TRIM60, MSL2,
SLC38A10, LRPAP1, HPD, SNX19, C8A, METTL26, RIDA, MPV17L, MFAP3L, HIBADH, NLRP6, ZNF23, STRIP2, ZNRF2, ITPR1, CECR2, TTC36, MTHFSD, PHYHIPL, TM6SF2, ALDH6A1, GUCA2B, ALDH4A1, DEFB116, FUT8,
C4orf33, MTREX, FADS6, SMCO4, THOC5, SORCS3, LACTB2, GATB, C2orf76, GLIS2, TIMM21, EGFR, LYPLA1, LETM2, VSTM2A, SLC27A2, GLYCTK, B3GALNT1, ECE1, ANKIB1, ACSM1, NAPSA, FCHSD2, SLC52A2, MYO6,
GCNT2, PLEKHB1, SDR39U1, MAP10, HEMK1, HGD, SUCLG1, B3GAT2, STON2, ZMYND10, VPS8, GPBP1, NLRC4, SRGAP3, PREB, PJVK, BAHCC1, IVD, EDEM1, ZKSCAN7, ERBB2, TM9SF2, SLC16A4, ARHGAP32, BPHL,
VWA2, AOAH, NEURL4, MYO5B, SHD, PWWP3A, COA6, CBS, FAM107A, KSR2, POR, RPL22, TNFAIP8, BCKDK, FAM107B, PROSER2, PTPRD, SLC22A4, CA4, SCP2, RNF24, PTK2B, PLEKHB2, RBPJ, GSTT4,
BKGD, ZNF444, RNPEPL1, ERLIN2, NANP, SUCLG2, SLC67A1, ZHX1, ANKRD13C, MPPE1, CCDC181, REPS2, MTG2, TJP1, MPPED2, ACSF3, SLC44A4, CUBN, PHYH, BIRC6, ROR2, IRF2BPL, PELI2, GHRL, RPF1,
SLC45A3, OGFOD3, KCNE1, RBBP9, C11orf71, MAP3K7CL, TMEM86B, PRDX5, DNASE1, MAT2A, CHST9, SLCO3A1, AFAP1L1, CCDC68, NOX4, SPATA6L, ADAM15, HSD17B14, LRP2, ABCC3, HAAO, EIF4B, RBMS3, ECSIT, HOXA3,
SHMT2, SPOP, THRB, RDM1, L3HYPDH, NUDT19, BST1, ALPL, IDS, NFS1, SLC13A2, TMEM150C, GCSH, SLC25A10, TUSC3, ENTPD5, CIDEB, TRABD2B, REN, RFFL, RAPGEF3, LRRC40, MRPS2, KCNJ13, LMX1B,
SCGB1C1, HIBCH, CHUK, FMO1, DIO1, BCO2, CLDN16, ADRA2B, HOXC10, SUGCT, SLC4A9, SLC39A8, SLC9A6, ACOX2, TCF7L1, CSRP2, SMIM19, SUPT3H, HDGF, TMBIM6, IYD, LYPLAL1, ALAD, RASL11B, LRP6,
CTSH, ANPEP, FAM151A, MSRA, SMURF2, TXNL4A, YIF1A, RTL5, GCK, PTPRO, ITPRID2, F13B, AGPAT3, SUSD2, SOD1, OAT, MAP4K2, LRIG3, PTGR3, VDAC1, LZTS3, FAM20B, VAMP4, ACHE, TMEM229A,
SKP1, AIFM3, LHX1, NADSYN1, SUCLA2, AVPR2, TMEM54, SCRN2, CNDP1, TWNK, KDELR1, APEH, ACAA1, SLITRK6, DAB1, ASS1, ASPA, SLC9A8, SLC6A15, EPS8L2, PAQR7, WDR24, CLTA, WNK4, EGLN1,
ZNF185, RBM47, FAHD1, PAQR9, SLC34A1, KHK, ACADSB, DLEC1, NCOA2, NXPE3, DDN, SUCNR1, KRTCAP2, SCN4B, STK32B, WSCD1, TRIM46, PXMP2, IRX3, CRIM1, GJB2, DHX16, CYP51A1, UNC13C, ACO1,
CCNI, NAPRT, AK3, TACR1, MNMIP1

Decreased expression (580):
AAK1, ABHD5, ABTB3, ACTR1A, ADCY5, ADGRF5, ADRA2A, AEBP1, AEN, AKAP1, AKAP19, ALDH18A1, ALDH1L2, ALOX12, AMHR2, ANAPC15, ANG, ANKRD13A, ANXA3, ANXA5, ANXA6, AP1AR, AP2A1, APCS, APEX1,
APLF, APOBR, ARFGAP3, ARFGEF2, ARHGAP1, ARHGAP44, ARID5A, ARL4A, ARL8A, ARMC10, ARNT2, ARPC1B, ARPC3, ARPC5, ASAH1, ASB11, ATF4, ATF5, ATOX1, ATP6AP1, ATP6V0A1, ATP6V0B, ATP6V0C, ATP6V0D1, ATP6V0D2,
ATP6V1C2, ATP6V1E1, ATP6V1G3, B2M, BBC3, BCL2L14, BEX2, BEX3, BHLHE41, BRMS1, BSPRY, BZW2, C10orf90, C19orf25, C3orf49, CA12, CALU, CAMK1, CAPN6, CAPZB, CARHSP1, CARS1, CASP14, CCBE1, CCDC126,
CCDC71L, CCND1, CCSAP, CD276, CD68, CDC25A, CDC25B, CDC27, CDC42SE1, CDKN1A, CEMIP, CEP83, CERCAM, CERK, CFAP20DC, CFL1, CHAF1B, CHKA, CHLSN, CHRM1, CILK1, CKAP4, CKB, CKMT1B, CKS1B,
CLCN5, CLCN7, CLDN14, CLDN7, CLIC1, CLIP3, CLN3, CLN6, CMTM3, CNIH4, CNP, COL24A1, COL8A1, COMMD4, COMMD7, COMTD1, CPEB1, CPEB2, CPLX1, CPQ, CRCT1, CRYBB1, CSF3R, CSNK1A1, CSTB,
CTSC, CTSD, CTSL, CTTN, CXCL16, CYB561, CYP4V2, CYTH2, DAP, DCAF13, DCAKD, DDAH2, DEFB123, DENND5A, DFFA, DHX58, DIRAS2, DKK3, DLG5, DLGAP4, DMRT2, DMXL2, DNM1L, DPF2, DPM2,
DPP3, DPY19L1, DPYSL3, DTNA, DVL3, DYNC1H1, E2F3, EFHD2, EGFL6, EIF4A1, ELAPOR1, ENAH, ENPP5, EPB41L2, EPDR1, EPN3, ERH, ETS2, EVI5L, EVL, FAM110B, FAM13C, FAM221A, FAM53B, FBXL19,
FBXO32, FCHSD1, FDPS, FEN1, FGA, FGF21, FGG, FLNA, FOXI1, FOXP4, FRK, FRMD8, FZD6, GALC, GALNT13, GAREM2, GAS6, GATAD2A, GBA1, GDF15, GINS2, GIPC1, GLA, GLMP, GLT1D1,
GMDS, GMIP, GNA13, GNB1, GNB4, GNPTAB, GOLM1, GOLT1B, GOT1, GPIHBP1, GPNMB, GPR143, GRB10, GRN, GUSB, H3-3B, HABP2, HAUS4, HAUS8, HEPACAM2, HEXA, HFE, HIP1R, HMOX1, HNRNPA0,
HNRNPAB, HPGDS, HSDL1, HSPB7, HSPB8, ICAM1, IER3IP1, IFI30, IFIT2, IFNLR1, IFT46, IGF2BP2, IKBKE, IL12B, IPO4, IRF9, ITGA5, ITGB4, ITK, JPT1, KIF16B, KIF21B, KIF3B, KLF6, KMT5A,
KRT8, LEPROT, LGALS3, LGALS3BP, LIMA1, LLGL1, LPCAT4, LRGUK, LRP10, LRP5, LRRC20, LRRC9, LSM6, LZTS2, MAB21L3, MAFK, MAGED2, MAN2B2, MAOA, MAP3K8, MAP4K4, MAP7D1, MAP7D2, MAPKAPK2, MARCKSL1,
MARK1, MASP1, MATCAP1, MCL1, MED4, MEX3D, MFSD11, MGAT4B, MKRN2OS, MLKL, MLPH, MMP14, MMP15, MMP27, MMS22L, MOB3A, MOSPD1, MREG, MRGPRE, MROH1, MS4A14, MS4A4A, MSI1, MTCH1, MTHFD2,
MUSK, MVP, MYL4, MYO7A, MYO9B, NAA50, NACC1, NANOS1, NANS, NARS1, NCDN, NDOR1, NECAP2, NEDD8, NEURL1B, NEXN, NFE2L2, NIBAN1, NIPAL2, NKIRAS2, NKX3-1, NLGN2, NLN, NPDC1, NPL,
NR2C2AP, NRAS, NSMCE1, NUBP2, NUMBL, NUP93, OLFM1, OSTM1, P2RX4, PAK1IP1, PAMR1, PAPLN, PARD6G, PARP10, PARP12, PARP3, PARP9, PBXIP1, PCK2, PCOLCE, PDE7A, PDLIM7, PDRG1, PELI3, PFKFB4,
PFKP, PFN1, PHACTR3, PHAF1, PHC2, PHF13, PIGR, PIK3IP1, PLA2G2E, PLAC8, PLAC9, PLAGL1, PLBD2, PLCG2, PLD3, PLEKHD1, PLEKHH3, PLEKHM2, PLEKHO1, PLIN3, PLSCR3, POFUT2, POFUT3, POLA2, POLR3K,
PPFIBP1, PPIA, PPP1R14B, PPP1R3E, PRDM4, PRDX2, PRKCB, PRKG2, PRMT2IP, PROS1, PRPF31, PRSS16, PSMB5, PSMD2, PSME3IP1, PTGFRN, PTP4A1, PTP4A3, PTPN23, PTRH1, PTRHD1, PUSL1, PYCR2, QSOX1, RAB11A,
RAB22A, RAB27A, RAB31, RABGAP1, RALGDS, RAMP1, RASD2, RASSF4, RBBP7, RBM25, RBM43, RBMX2, RCAN2, RCAN3, RCN1, RDH11, REEP4, RELA, RELB, RESF1, RFC3, RHBDF2, RHOQ, RHOU, RILPL2,
RNASE4, RNF115, RNF157, RNF223, RNFT2, RNH1, RPGRIP1, RRAGD, RRN3, RTF2, RTN2, RTN4, RTP4, RUSC1, S100A1, S100A11, S100A13, SACK1G, SAMD4B, SCAMP5, SCN1B, SCTR, SDCBP, SEC11C, SEC61A1,
SENP5, SEPTIN8, SERGEF, SERINC5, SERTAD4, SFR1, SGPL1, SGSM1, SIRPA, SKAP2, SLC11A1, SLC18A1, SLC20A1, SLC31A1, SLC35C1, SLC35E4, SLC35F6, SLC35G1, SLC38A1, SLC38A2, SLC38A4, SLC43A2, SLC7A3, SLC7A4, SLC8B1,
SMARCE1, SMPDL3B, SNX10, SNX12, SOAT1, SOWAHC, SOX4, SOX9, SPARC, SPATA2, SPINK8, SPP1, SPRN, SPRYD3, SPTLC2, SQLE, SQSTM1, SRC, SRSF12, SSBP4, STAC2, STAT3, STK17B, SV2A, SYN2,
SYNC, SYT14, SYTL1, TAOK3, TAPBP, TAX1BP3, TBC1D24, TBC1D8, TBL3, TBXAS1, TCEAL8, TCEAL9, TCIRG1, TENT5A, TES, TESK2, TFEB, TGFB1, TGFB2, TIFA, TIGAR, TLCD3A, TLE3, TLNRD1, TLR1,
TMED9, TMEFF1, TMEM132A, TMEM140, TMEM151B, TMEM165, TMEM171, TMEM184A, TMEM38A, TMEM52, TMEM63A, TMEM63B, TMEM98, TMOD1, TNFRSF12A, TNFRSF1A, TNKS2, TNPO2, TP53INP1, TPM4, TRADD, TRIM35, TRIOBP, TTC39B, TTPA,
TUBA1A, TUBB, TUBG1, TUT7, UAP1L1, UBE2Z, UGCG, UNC93B1, UPP1, UQCC2, USP22, USP5, VMA12, VPS26C, VPS36, VPS37C, WASHC5, WDHD1, WWTR1, XXYLT1, YPEL2, YPEL4, ZC3HAV1, ZDHHC23, ZFAND2A,
ZFYVE27, ZNF516, ZNRF1, ZSWIM8, ZXDC
